Organism: Homo sapiens
Source: Enrichr library HDSigDB Human 2021
Set type: gene signatures collected for Huntington's disease research
Resource: https://www.hdinhd.org/

Genes (79):
- ADGRG4 (adhesion G protein-coupled receptor G4)
- ARHGAP19 (Rho GTPase activating protein 19)
- ARHGAP36 (Rho GTPase activating protein 36)
- ARL14EP (ARF like GTPase 14 effector protein)
- C1QL4 (complement C1q like 4)
- CA1 (carbonic anhydrase 1)
- CACNA1B (calcium voltage-gated channel subunit alpha1 B)
- CALR4P (calreticulin 4, pseudogene)
- CAPZA3 (capping actin protein of muscle Z-line subunit alpha 3)
- CCT8L1P (chaperonin containing TCP1 subunit 8 like 1, pseudogene)
- CCT8L2 (chaperonin containing TCP1 subunit 8 like 2)
- CD5L (CD5 molecule like)
- CEBPG (CCAAT enhancer binding protein gamma)
- CEL (carboxyl ester lipase)
- CHRM4 (cholinergic receptor muscarinic 4)
- CHRNA1 (cholinergic receptor nicotinic alpha 1 subunit)
- CLIC4 (CLIC family member 4)
- CNDP1 (carnosine dipeptidase 1)
- COL9A1 (collagen type IX alpha 1 chain)
- DEFA5 (defensin alpha 5)
- DISP3 (dispatched RND transporter family member 3)
- DKKL1 (dickkopf like acrosomal protein 1)
- DUSP14 (dual specificity phosphatase 14)
- EBPL (EBP like)
- ECHDC2 (enoyl-CoA hydratase domain containing 2)
- ESCO2 (establishment of sister chromatid cohesion N-acetyltransferase 2)
- F7 (coagulation factor VII)
- GPR161 (G protein-coupled receptor 161)
- GULOP (gulonolactone (L-) oxidase, pseudogene)
- IL21R (interleukin 21 receptor)
- IL22 (interleukin 22)
- IL36B (interleukin 36 beta)
- KISS1 (KiSS-1 metastasis suppressor)
- LAMP5 (lysosome associated membrane protein 5)
- LMNTD2 (lamin tail domain containing 2)
- LPAR6 (lysophosphatidic acid receptor 6)
- LRAT (lecithin retinol acyltransferase)
- LRR1 (leucine rich repeat protein 1)
- MICAL1 (microtubule associated monooxygenase, calponin and LIM domain containing 1)
- MRPL23 (mitochondrial ribosomal protein L23)
- MSLNL (mesothelin like)
- MTHFD2 (methylenetetrahydrofolate dehydrogenase (NADP+ dependent) 2, methenyltetrahydrofolate cyclohydrolase)
- OAS1 (2'-5'-oligoadenylate synthetase 1)
- OMG (oligodendrocyte myelin glycoprotein)
- OR2H1 (olfactory receptor family 2 subfamily H member 1)
- OR2H2 (olfactory receptor family 2 subfamily H member 2)
- OR5M11 (olfactory receptor family 5 subfamily M member 11)
- OR9G1 (olfactory receptor family 9 subfamily G member 1)
- PACSIN2 (protein kinase C and casein kinase substrate in neurons 2)
- PCDH8 (protocadherin 8)
- PLEKHF2 (pleckstrin homology and FYVE domain containing 2)
- PTPRF (protein tyrosine phosphatase receptor type F)
- PWWP4 (PWWP domain containing 4)
- RAB19 (RAB19, member RAS oncogene family)
- RFPL1 (ret finger protein like 1)
- RFPL2 (ret finger protein like 2)
- RFPL3 (ret finger protein like 3)
- RFPL4A (ret finger protein like 4A)
- RFPL4AL1 (ret finger protein like 4A like 1)
- RPL35A (ribosomal protein L35a)
- RPL36A (ribosomal protein L36a)
- RPL36AL (ribosomal protein L36a like)
- SESN2 (sestrin 2)
- SLC1A4 (solute carrier family 1 member 4)
- SLC2A2 (solute carrier family 2 member 2)
- SLC7A1 (solute carrier family 7 member 1)
- SLC7A5 (solute carrier family 7 member 5)
- SLITRK4 (SLIT and NTRK like family member 4)
- SMARCB1 (SWI/SNF related BAF chromatin remodeling complex subunit B1)
- ST8SIA1 (ST8 alpha-N-acetyl-neuraminide alpha-2,8-sialyltransferase 1)
- THNSL2 (threonine synthase like 2)
- TMPRSS11E (transmembrane serine protease 11E)
- TRIB3 (tribbles pseudokinase 3)
- TRIM52 (tripartite motif containing 52)
- TRMT10B (tRNA methyltransferase 10B)
- TRPV6 (transient receptor potential cation channel subfamily V member 6)
- TULP3 (TUB like protein 3)
- XPOT (exportin for tRNA)
- ZBTB35 (zinc finger and BTB domain containing 35)

Set: Genes Changed By HSP90 Inhibitor In Quadriceps Of Hsf1 KO Mice GSE95602
Study: GSE95602
